Organism: Homo sapiens
Source: Enrichr library LINCS L1000 Chem Pert
Set type: genes differentially expressed after treatment with a drug or compound
Resource: https://clue.io/

Up-regulated or higher (128):
HLTF, ITGA8, CRBN, AKR1C2, ZXDB, APOF, FBXL6, CAV3, CCL25, PHKB, ZXDC, CASP1, OR2B2, HSD17B11, UBE2C, SNCA, IFNA2, ZNF83, C2CD5, APEH, KRT5, NPC1, ERAP1, UBQLN2, CABP5,
PPIL2, AP1M2, TATDN2, BCR, ASMTL, ADCY2, CCR9, FGD1, DNAH9, HEBP1, CDHR1, BCL6, TNFAIP8, CHCHD7, ATP6V0C, CRTC1, ALMS1, ADH5, JPT2, SH3BP5, PRCP, AP2S1, OTOF, ABI2, EPOR,
PRKAG2, HEMK1, GRM4, C5, FSCN1, AKR1B1, MNAT1, DDX31, WIPI1, GPHN, CREB1, HOMER2, LMO4, EIF4B, TRIM13, CBLL1, COL1A2, CYP2R1, GLP2R, CEP76, ADRA2A, IKBKB, CEP83, GPR22, CCL18,
FOXO4, RPA2, KCTD5, ALG12, CTRB2, CD4, ADD3, ASMT, TCERG1, FOXRED2, DNTTIP2, AMACR, ASRGL1, CLCNKB, CAV2, BAX, CDH3, CROCC, GPD2, CHEK2, EPN2, ERLIN1, ADAM20, DNMT3L, GNAT1,
CACNG5, ARHGAP25, KIF2C, EZH1, HLF, EGF, CSHL1, HNRNPAB, ATXN10, LGI1, AAK1, GZMA, DCAF10, REX1BD, STX1A, GRID2, GDI2, EMC7, ANP32A, MAIP1, SLC5A6, C11orf71, ATP2B1, ARHGEF3, CCDC93,
AAMDC, ARID5A, CNTN1

Down-regulated or lower (150):
ACAA2 ACTA1 ACTB ACTR5 ADAM3A ADAM5 ADAMTS7 ADCY1 ADGRE3 AGGF1 AHCYL2 AKT1 AKTIP ALAD ALOX12 ALOX12B AMBRA1 AMH ANKHD1 ANKLE2 ANKRD12 ANKRD27 AP4S1 APAF1 APC2
APPBP2 ARAP3 ARHGAP26 ARL1 ASB1 ASB8 ASNS ASTN1 ATP5MJ ATP6V1D AURKA BABAM2 BCAR3 BCL6 C7 CACNG1 CALU CCNK CD47 CD84 CDC16 CDH18 CENPA CES3 CHD9
CHL1 CHRNA4 CHST3 CIZ1 CLEC7A CLTA CNOT4 COL4A6 COL5A1 COPZ1 COX6A1 CPNE6 CRB1 CRK CSGALNACT2 DAXX DBN1 DCAKD DDX27 DEGS1 DLX4 DUSP3 EAPP EED EFHD1
EIF4EBP1 EIF5A ELMO1 ERG28 FERMT2 FGFR1 FGFR3 FLAD1 FLJ11292 FOLH1 FRAT2 FUBP1 FUT2 FXYD3 FYN GABRG2 GFI1B GK GLRA1 GML GNB3 GPATCH3 GPX7 GTF2A1 GUCY1A2
H2AC4 H2AC6 H2AC8 H2AZ2 HAL HPCA IDH3G IKBKE IL1R1 IPO7 JMJD6 KIFBP LAGE3 LAMA3 MELK NENF NGRN NPEPL1 NR4A3 NRIP3 NTRK2 OXCT1 PAFAH1B3 PKLR PLXNA1
POP4 PPWD1 PTPRC RAB31 REEP4 RETREG2 RGS5 RPA1 RPL18 RPL39L RREB1 SACK1E SLC2A6 SMC4 SOX11 STAT5B TDRD3 TFDP1 TGFBR2 TIMM17B TOR1A TRAM2 WASF3 XBP1 ZC2HC1C

Gene set: CPC017 A549 24H-cyclosporine-10.0
